Organism: Homo sapiens
Source: Harmonizome dataset NIBR DRUG-seq U2OS MoA Box Gene Expression Profiles
Set type: drug perturbation
Association: gene-drug perturbation associations by differential expression of gene following drug perturbation
Measurement: gene expression by RNA-seq

Increased expression (1):
- BLVRB (biliverdin reductase B)

Decreased expression (1):
MAGOHB

Gene list: CA-56-GE89_0.01uM
Dose=0.01uM, 7-Deaza-2'-C-ethynyladenosine (Novartis, 44633776)
Link: https://pubchem.ncbi.nlm.nih.gov/compound/44633776
